Organism: Homo sapiens
Source: Enrichr library MCF7 Perturbations from GEO
Set type: genes differentially expressed in MCF7 cells after a perturbation
Resource: http://www.ncbi.nlm.nih.gov/geo/

Up-regulated or higher (335):
ABCB6 ABCE1 ABHD3 ABHD4 ACBD3 ADRM1 AEN AHSA1 ALS2 AP4B1 APTX ARRDC4 ASNS AUNIP AZI2 AZIN1 B4GALNT1 B4GALT1 B4GALT5 BAG2 BAG3 BAIAP2L1 BLMH BLVRB BOP1
BRF2 BYSL C1orf52 CA12 CAMK2G CAMLG CAMSAP1 CAP2 CBLL1 CBS CCDC117 CCDC59 CCDC86 CCNC CCT6A CDKN1A CEBPB CEBPG CELSR2 CHORDC1 CIART CLK1 CNKSR3 COPS2 CTSD
CUEDC1 CYB5R1 DAP3 DCAF13 DCAF13P3 DCTN4 DDIAS DDIT3 DDIT4 DDX10 DDX21 DEDD2 DKC1 DNAJA1 DNAJA4 DNAJB1 DNAJB6 DNAJB9 DNAJC2 DNTTIP2 DUSP1 DYNC1H1 E2F3 EAF1 EEIG1
EIF3J EIF4A2 ELOVL5 EPB41L4A-AS1 EPDR1 EPRS1 ERRFI1 FAM241B FBXO28 FBXO30 FKBP4 FOS FOXC1 FTL GABPB1 GADD45A GADD45B GADD45G GARS1 GCLC GDF15 GLA GOLGA6L9 GOLT1B GPBP1
GPHRB GPN1 GPT2 GPX3 GRPEL2 GTPBP4 H19 HIF1A HIKESHI HMGCR HMGCS1 HMOX1 HSP90AB1 HSPA13 HSPA14 HSPA1A HSPA1B HSPA4 HSPA4L HSPA6 HSPA7 HSPA8 HSPA9 HSPB8 HSPD1
HSPE1 HSPH1 IARS1 IER5 IFRD1 IGFBP4 INO80 INO80B JUN KANSL2 KBTBD8 KDM2A KIF21A KLF4 KPNA4 LARP4 LINC01291 LOC727896 LONP1 LPIN1 LRP8 LTV1 LYAR MAK16 MAPK6
MARS1 ME1 MICB MKRN2 MLKL MLLT11 MPHOSPH10 MRPL18 MRPS6 MSANTD3 MSANTD4 MSRB1 MTHFD1L MTHFD2 MXD1 MYBL1 MYC NAA16 NAA25 NAA50 NAP1L2 NDUFAF2 NFKBIE NHERF1 NKRF
NOC3L NOCT NOLC1 NOP58 NOTCH1 NQO2 NRIP1 NT5C2 NT5C3A NUDC OLFM1 ORC3 OSER1 OTULIN P4HA2 PALLD PARVB PELO PFDN4 PHGDH PHTF1 PITX1 PLAA PMAIP1 PMM2
POLQ POLR3C POP1 PPP1R15A PRMT3 PRNP PRSS23 PSMA2 PSMA3 PSMA5 PSMC1 PSMC2 PSMC4 PSMC6 PSMD1 PSMD12 PSMD14 PSMD6 PSME4 PTGES3 PUS3 PUS7 PYROXD1 RAB21 RAB31
RAB39B RAB5IF RABGGTB RAD23B RAPGEFL1 RASGRP1 RBM24 RCN1 RDH11 RGS2 RIOK3 RNFT1 RPF2 RPP40 RPUSD4 RRP12 RRP15 RSL24D1 RTCA SBDS SDE2 SEC24D SERPINH1 SH2B3 SHMT2
SIAH2 SLC1A5 SLC22A5 SLC25A33 SLC2A1 SLC38A6 SLC3A2 SLC7A1 SLC7A5 SLC8B1 SLK SLMAP SNHG1 SNHG15 SNHG17 SNORA19 SNORA25 SNORD11 SNORD14C SNORD14D SNX3 SOD1 SPATS2 SPATS2L SQSTM1
SRXN1 ST13 STC2 STIP1 STK40 STRAP SUGT1 SURF6 TAF1D TAF4B TARS1 TATDN1 TBC1D15 TBK1 TCP1 TEX19 TFF1 THBS1 TIPARP TMED5 TMEM167B TNFRSF10B TPD52L1 TSEN15 TSHZ1
TSKU TUBA4A TUBB2A TUBE1 TXNDC9 TXNL1 TXNRD1 UBB UBC UBE2O UBFD1 UBQLN1 UCHL1 ULBP1 USPL1 VEZT VPS37A XPOT YARS1 YWHAG ZBTB21 ZC3H8 ZCCHC7 ZFAND2A ZFAND5
ZFP36 ZNF195 ZNF227 ZNF229 ZNF263 ZNF337 ZNF529 ZNF761 ZNF770 ZSWIM6

Down-regulated or lower (265):
ABCA1, ACAA2, ACKR3, ADCY6, ALDH1A3, ANKRD50, ANXA3, ARF3, ARHGAP1, ARHGAP33, ARHGEF16, ARID5B, ARL2BP, ASCL1, ASCL2, ASPM, ATP2B1-AS1, ATP6V0E2, AURKA, BASP1, BCAS1, BCAS3, BCL6, BIK, BTG1,
BUB1, C2CD5, CAMK2N1, CARHSP1, CBX6, CCDC120, CCDC83, CCNB2, CCNF, CCNG2, CD24, CDC20, CDC25B, CDC42EP4, CDK1, CDK2, CDK6, CEACAM6, CEBPD, CEP15, CEP44, CETN3, CGN, CHLSN, CHTOP,
CIRBP, CITED2, CLDN3, CLDN7, CLIC3, CLN3, COBLL1, COMMD3, CRACDL, CRIP2, CSRP1, CTDSP2, CYP1A1, CYP1B1, CYP2J2, DAZAP2, DECR1, DHRS4-AS1, DKK1, DLGAP5, DRAM1, EFHD1, EFNA1, EFNB2, EHD1,
EPAS1, ERBB3, ESR1, FAM111A, FAM174B, FBP1, FBXL3, FEN1, FGD3, FLOT2, FNBP1, FRAT2, GATA3, GLTP, GMNN, GPR37, H1-10, H1-2, H2AC18, H2AC19, H2AC20, H2AC6, H2AJ, H2BC12, H2BC21,
H2BC4, H2BC5, H3C7, HCAR1, HELZ2, HENMT1, HES1, HES4, HES6, HILPDA, HMG20B, HMGB2, HMMR, HPS3, ID2, IGFBP5, IGSF3, IL1R1, INHBB, INPP4B, IRF2BPL, IRF9, IRX3, IRX5, KAT2B,
KDM5B, KHDC4, KIAA0513, KIF20A, KIF22, KIFBP, KLHL24, KPNA2, KYNU, LIMA1, LMBRD1, LOC100130452, LOC113230, LRP11, LSM2, LXN, LYPD3, MAL2, MARCKS, MARF1, MB21D2, METRN, MIS18BP1, MSX2, MXD3,
MXD4, MYH10, MYLIP, MYPOP, NECAB1, NFIB, NHSL3, NME3, NOTCH3, NPEPL1, NR2F6, NRP1, NSMCE4A, NUDT7, PACSIN1, PBX2, PDP1, PDXK, PIK3C2B, PLIN3, PLK2, POLR3GL, PPCS, PPM1H, PRC1,
PREX1, PROM2, PRPSAP1, PRR15L, PRRT3, PSRC1, PYM1, RAB27B, RAB5B, RAB9A, RASD1, RASSF7, RBX1, REEP5, RHBDF1, RIPOR1, RSRP1, RTL8C, RUMY4, RUSC1, RXRA, S100A16, S1PR3, SALL4, SAPCD2,
SCRN1, SELENBP1, SH3GLB2, SHISA5, SKIDA1, SLC11A2, SLC12A2, SLC27A3, SLC2A10, SLC33A2, SLC35A1, SLC35C1, SLC39A1, SLC44A1, SLC44A2, SLC5A6, SLC75A1, SLC9A3-OT1, SLIT2, SMAD6, SMARCE1, SNHG9, SOWAHC, SOX2, SOX4,
SPATA2L, SPDEF, SPIRE2, SPTSSB, SUN2, TACSTD2, TAX1BP3, TEAD2, TEAD3, TENT5C, TGFB3, TGOLN2, TK1, TLE1, TM7SF2, TMBIM4, TMEM106C, TMEM14A, TMEM150A, TMEM187, TMEM60, TNFRSF11B, TNFRSF12A, TNS3, TOP2A,
TTK, UBL4A, URGCP, VAMP5, VGF, WDR6, WDSUB1, YPEL3, ZBTB22, ZBTB42, ZDHHC7, ZMIZ1, ZNF362, ZNF467, ZNF512B

Gene set: Bortezomib (Velcade) + Estrogen GSE30931 mcf7:17
Study: GSE30931
